HRH1 knockdown 96h HEPG2
Homo sapiens, Enrichr library L1000 Kinase and GPCR Perturbations

Set type: genes differentially expressed after knockdown, knockout, mutation or overexpression of the named gene
Resource: https://clue.io/

Up-regulated or higher (300):
ABCB4, ACVR2A, ADAM5, ADCY9, ADGRL4, AFAP1, AFDN, ALG12, AMELX, ANKMY1, AP1G2, AP1M2, APC2, APOC4, ARHGEF15, ARHGEF26, ARL15, ARVCF, ATP2B3, ATP6V1C1, ATXN3L, BAIAP2L2, BAIAP3, BBOF1, BICD1,
BLZF1, BPTF, C2CD3, CACNA1G, CADM4, CAPN11, CBARP, CCDC134, CCDC93, CCHCR1, CCZ1B, CDADC1, CEACAM21, CEP290, CERNA1, CFAP410, CFAP43, CFAP46, CHD7, CLMN, CMKLR1, CMTR1, CNOT4, COPE, CPEB3,
CTNND2, CYP1B1, CYP2A7P1, CYP2U1, CYP2W1, DBP, DCAF1, DCAKD, DIP2A, DNAH17, DNAH9, DNAI2, DPY19L1P1, DRC11, DSN1, DTNA, DYM, DZIP3, EED, EMC2, EPB41L4A-DT, EPM2A, ESM1, ETFB, ETV2,
EXOSC1, FAM13C, FAM182A, FAM90A1, FBXO22, FBXO3, FGFR2, FLJ11292, FN3K, FRMD4A, GABRD, GABRR1, GAD2, GADD45GIP1, GALNT3, GARNL3, GINS4, GLRB, GNG13, GNL3LP1, GP5, GPM6A, GPR63, GPRC5B, GRIK1,
GRIK5, GRM7, H2AC16, H2BC13, H3C1, H4C1, HAB1, HAUS2, HCG4B, HCG9, HCRTR2, HDAC6, HOXD3, IDH3B, IFNA1, IFT54, IFT81, IGSF9B, IL17A, INHBC, INTS3, IQCH, ITGB1, KCNA4, KCNC1,
KCNC2, KCNE2, KCNJ10, KCNK13, KCNQ2, KCTD14, KDM5B, KIF17, KIF21B, KIF24, KIF25-AS1, KIF3B, KIR3DL1, KTN1, LAMB4, LGALS13, LILRB4, LIN37, LINS1, LOC100287483, LOC100506168, LOC100507619, LOC155060, LOC389906, LOC729799,
LOXL1, LSM4, MAGEB4, MAGEC1, MAGIX, MAP9, MAPK11, MAPK4, MATR3, MBTD1, MCOLN1, MLNR, MMP27, MOK, MTRF1L, MYH14, MYLK3, MYOM2, NCBP3, NDOR1, NDUFB7, NEB, NECTIN2, NEU2, NEUROG1,
NFKBIE, NISCH, NPBWR2, NR4A3, NRXN2, OPN1SW, OR2F2, OR7E19P, OTUD7B, PACS1, PAX2, PCDH11Y, PDE6B, PDHA2, PFDN6, PHF20, PIK3R4, PLCH1, PLEKHM1, PMS2P2, PMS2P4, POFUT2, POLR2B, POU4F3, PPARA,
PPARD, PPARG, PPP1R13B, PPP1R3A, PPP2CA, PPP4R1, PQBP1, PRO2012, PRPF40A, PSG5, PUM2, PURG, RAB11B, RADX, RBMXL2, RECQL5, RFX1, RFX3, RHPN1-AS1, RNASE4, RNF17, RNF31, RPL6, RRAGB, RRP1,
RYR3, SAMD14, SAMSN1, SERPINF2, SHANK1, SIPA1L1, SIRT5, SLC14A2, SLC25A14, SLC8A1, SLC9A7, SLITRK2, SLITRK3, SNAPC5, SPATA31F2P, SRGAP2, SSX7, SUPT7L, TACR1, TAF11, TAS2R3, TBX1, TCP10L, TCTN1, TDRD12,
TEX13B, TGFB2, TIGD6, TIMM17B, TLE2, TMEM243, TNP2, TP53AIP1, TP53TG1, TRAPPC10, TRIL, TRIM46, TRPC5, TTLL1, TUBB7P, TULP1, TULP2, UBE2L6, UBTF, UBXN6, UFL1, ULK1, USP19, USP27X, USP39,
USP49, VPS41, VPS50, VWA5A, WNK1, WNT3, XIST, ZBTB17, ZBTB22, ZBTB24, ZBTB3, ZBTB44, ZER1, ZNF205-AS1, ZNF264, ZNF34, ZNF362, ZNF440, ZNF468, ZNF549, ZNF571, ZNF749, ZNF780B, ZNF821, ZSCAN2

Down-regulated or lower (300):
OPHN1, RPIA, PA2G4, KCNH1, RHAG, ERMP1, USF2, CDX1, TPI1, PVT1, NEUROG3, KMT5A, BAG1, H2BC12, MPZL2, ARHGEF16, WAS, CPTP, GRAP2, ACADVL, RPS26, CDKN2A-AS1, PSMC2, TRAF2, NOS1,
THG1L, BRCC3, LRCH1, SQSTM1, RBM28, ANGPT1, SND1, ATG10, TBC1D15, EIF5, AHSP, SF3B3, TMEM106B, SLC49A3, AP3S2, ZBTB7B, CPLX2, SLC1A5, HOXC13, ATF7, HRAS, CASR, GEMIN4, CR2, MLEC,
ARHGEF11, SLC37A4, FRMD1, POLR1E, PIGO, FOXN1, BTN2A3P, PCDHB1, RSRC1, MTAP, ATAD3A, ECHDC1, E2F6, MTMR8, MAP6D1, ITCH, SLC8A2, KRT23, EIF4EBP2, GNS, ARF4, OCRL, NOL6, STIMATE, WDR55,
DDX23, KDM4C, LINC00474, MLLT10, EZH2, ATMIN, ITGB5, IP6K1, EPB41L2, CHRM5, G3BP1, ATP6V1B2, SPAST, DRP2, PACS2, CYREN, CHRM4, TBC1D29P, FAM186A, TOMM70, UQCRC2, CAST, PROSER1, IST1, ZDHHC18,
SUN2, C3orf52, AVPR1B, MOGAT2, CACNA2D1, BARX2, LHX5, PSME1, NUDT18, ZNF276, MPP3, RPL10L, KARS1, FOXP3, ZFP64, GAL3ST4, RPS6, RCE1, DUS4L, BUB1, KRT33B, GCNT2, DUX1, ICAM1, CHST2,
FBXO7, SIGLEC5, CDCA3, ASF1B, CDKN2A, SLC66A1, ACTR5, SCN5A, KAT6B, GTF2I, INSL4, STMN1, CNGB3, PPIA, RAB3D, FKBP1A, DDX54, PYCR1, MED22, SMARCC1, TMEM11, KEL, ZMYND8, NPAS2, PLK1,
EPB42, RPS6KA6, USP6NL, CCR2, SLC7A5, MEPCE, ITPR3, OXCT2, SLC39A1, CCR10, GOSR2, EDEM1, CCDC68, DR1, CCNP, IHH, RAE1, SRF, S100A13, S100A12, HSPA9, ZNF215, CHEK2, MBTPS2, BLK,
MBNL1, MYO1A, TSFM, NUDT4, GPR31, MALT1, PRSS53, MRE11, CARS2, SLC5A5, PTH1R, S100A6, ARHGEF2, C1GALT1C1, ANKRD36, TMEM109, ATP6V1D, ZFX, CREBBP, CLDN11, ARHGEF1, ATXN7L1, CDA, METTL1, MPO,
TMEM177, CRYZ, SETD2, DRG2, EEF1G, FAM66D, CASC3, BIRC5, GPR35, MAPRE2, COQ3, NOP56, CDK4, EEF1AKMT2, PIGR, CCDC81, DNA2, LBR, NOX1, HEBP1, ADAM19, MOS, PKMYT1, ZNF282, HIRIP3,
STRN, GNA11, KAT6A, MID1IP1, RPS3, MRPS30, GDPD3, BAG4, ARHGEF5, HERC3, TRMT61A, DUSP7, COX10, HFE, KCNN1, NADK, EMC8, FXR2, LOC730227, SYT2, RPS15A, TBC1D19, ETV7, KRTAP5-9, LRRC8E,
NAA38, NOL9, GATA2, PHLDB1, SLC25A40, INTS15, LFNG, STIM1, SPHK2, SMAD5, TMEM41B, FAM53B, SF3A3, TBPL1, MED16, RNASEL, CDK7, FSTL3, GAB1, MSRB1, HDAC1, LGALS13, APPL1, HNRNPU, CREB3L1,
RORA, TRMT13, MYO1E, IFT46, CLDN6, MMP15, CYB561D2, NPPA, SLC29A3, CCDC87, CHAT, KIF20B, ROCK2, PRR34, UTP14C, FANCC, STX7, HSD17B10, KLHL20, RENBP, ANKRD40, IRF5, TMSB4Y, SEC24C, RALB
